Gene set: CPC018 PHH 24H-ch 55-10.0
Species: Homo sapiens
Database: Enrichr library LINCS L1000 Chem Pert
Set type: genes differentially expressed after treatment with a drug or compound
Resource: https://clue.io/

Up-regulated or higher (64):
- SLC30A10 (solute carrier family 30 member 10)
- POLR1HASP (POLR1H antisense, pseudogene)
- HSP90B1 (heat shock protein 90 beta family member 1)
- SQLE (squalene epoxidase)
- AQP1 (aquaporin 1 (Colton blood group))
- CPNE6 (copine 6)
- LMX1B (LIM homeobox transcription factor 1 beta)
- ACSBG1 (acyl-CoA synthetase bubblegum family member 1)
- ADSL (adenylosuccinate lyase)
- ZSCAN12 (zinc finger and SCAN domain containing 12)
- ZNF84 (zinc finger protein 84)
- JPT2 (Jupiter microtubule associated homolog 2)
- MELK (maternal embryonic leucine zipper kinase)
- SLC4A5 (solute carrier family 4 member 5)
- ITGBL1 (integrin subunit beta like 1)
- DTNA (dystrobrevin alpha)
- CDC42 (cell division cycle 42)
- PTMA (prothymosin alpha)
- SEC61A2 (SEC61 translocon subunit alpha 2)
- ZNHIT1 (zinc finger HIT-type containing 1)
- ALDH3A1 (aldehyde dehydrogenase 3 family member A1)
- NPTN (neuroplastin)
- TCP10L3 (t-complex 10 like 3 (pseudogene))
- ZRSR2 (zinc finger CCCH-type, RNA binding motif and serine/arginine rich 2)
- DICER1 (dicer 1, ribonuclease III)
- SLC29A1 (solute carrier family 29 member 1 (Augustine blood group))
- NOSIP (nitric oxide synthase interacting protein)
- ZP2 (zona pellucida glycoprotein 2)
- ITIH3 (inter-alpha-trypsin inhibitor heavy chain 3)
- SMG7-AS1 (SMG7 antisense RNA 1)
- ZNRF4 (zinc and ring finger 4)
- HSPH1 (heat shock protein family H (Hsp110) member 1)
- ZZEF1 (zinc finger ZZ-type and EF-hand domain containing 1)
- ANK2 (ankyrin 2)
- ARSD (arylsulfatase D)
- TGM2 (transglutaminase 2)
- FBLN2 (fibulin 2)
- LIMK2 (LIM domain kinase 2)
- ZNF839 (zinc finger protein 839)
- ST18 (ST18 C2H2C-type zinc finger transcription factor)
- ARHGAP33 (Rho GTPase activating protein 33)
- SNAPC3 (small nuclear RNA activating complex polypeptide 3)
- HNF4G (hepatocyte nuclear factor 4 gamma)
- PHGDH (phosphoglycerate dehydrogenase)
- BSPRY (B-box and SPRY domain containing)
- PGRMC1 (progesterone receptor membrane component 1)
- ITGB5 (integrin subunit beta 5)
- ZSCAN16 (zinc finger and SCAN domain containing 16)
- SNTB2 (syntrophin beta 2)
- CYP2R1 (cytochrome P450 family 2 subfamily R member 1)
- ADAMTS8 (ADAM metallopeptidase with thrombospondin type 1 motif 8)
- TP53BP1 (tumor protein p53 binding protein 1)
- ZNF93 (zinc finger protein 93)
- ZPBP (zona pellucida binding protein)
- PLSCR2 (phospholipid scramblase 2)
- HAVCR1 (hepatitis A virus cellular receptor 1)
- SYTL2 (synaptotagmin like 2)
- NR4A2 (nuclear receptor subfamily 4 group A member 2)
- CD4 (CD4 molecule)
- ARL2BP (ARF like GTPase 2 binding protein)
- PTBP2 (polypyrimidine tract binding protein 2)
- P2RY13 (purinergic receptor P2Y13)
- MOG (myelin oligodendrocyte glycoprotein)
- CD24 (CD24 molecule)

Down-regulated or lower (107):
SGF29, ASPHD1, EPB41L1, NUCB2, CREB1, PSMD2, MERTK, RRP8, ATOSB, DNAJC9, ENPP4, ZNF862, ATXN10, DHTKD1, H2AC11, ZSCAN2, ARTN, GPAA1, ELAVL4, QTMAN, CALM1, PGGT1B, KCND3, ABHD2, ZDHHC6,
PIN1, RASA1, STAT5B, CLCNKB, CBLL1, SGCB, ARID5B, AOAH, ZNF83, GM2A, PRKACA, CAPRIN2, RAI14, MAPKBP1, REEP4, ALDH7A1, DNASE2, FOSL1, BMAL1, APOC4, DDR1, HIKESHI, KIR3DX1, ATP9A, USP14,
OR7A5, DENR, FAM163A, MAGOHB, CLUL1, CDK1, ASGR2, LHCGR, FZD7, H2BC4, DPF2, RASGRP2, NFIL3, ACRV1, AREG, CDK2, ZNF821, RRN3, B4GALT3, GRN, ADAM17, EMX1, ATP5ME, TGFB1, CRB1,
SOCS2, CLDN18, CDY1, ELK1, DUSP4, BUB1, RAB27A, ATP7A, ERG, SCAND1, SHTN1, EPRS1, TSC22D3, CACYBP, ICAM3, ADCY2, CCT3, ZSCAN5A, CACFD1, EFNB3, POP4, KPNA3, AFF1, METRN, PIGF,
DFFB, BAZ2A, GNG5, C6orf62, PRKACB, JADE2, ASCL1
